Organism: Homo sapiens
Source: CM4AI KOLF21J CRISPRi Gene Perturbation Atlas, Harmonizome

Up-regulated genes (240):
ABCG4 ABCG8 ACP1 ACRV1 ADAM2 ADAM21 ADCK2 ADCY4 ADGRF5 ADH1C AJM1 AKR1D1 AKR7L ALOX5AP ALPG AMER2 ANKRD20A1 ARGFX ARSK ASB9 ATP1A4 AUP1 AZU1 B2M B3GALT6
BAIAP3 BNC1 C18orf63 C1orf146 C20orf144 C2CD4B C2orf68 C2orf72 C7 C8orf74 C9orf78 CARD6 CC2D2B CCL25 CD163 CD200 CDKN2A CELF1 CEP20 CFAP141 CH25H CHMP4C CHRNE CIMIP6 CLASP1
CLEC4D CLGN COQ9 COX6A1 COX7A1 CSNK1A1 CST3 CTSS DIABLO DKK3 DLK1 DMP1 DSC1 DUSP9 EDDM3A EDN3 EGR1 ELF4 ELOVL3 ENTPD2 ENTPD8 EPB42 EPHB3 ERICH6 FAM43B
FAS FBXO40 FGD2 FGF10 FIBIN FRMD5 GAL3ST2 GAS1 GDA GML GOLGA6C GOLGA6L4 GPAT3 GSPT1 GUCY2D HHIPL2 HINT1 HLA-A HMGCLL1 HNRNPUL1 HRG HTRA2 HYOU1 IGFL3 IL6R
IMMT IQCN ITK KAZALD1 KCNH3 KCNJ9 KLF9 KLHL41 KMO LAMP5 LBH LEF1 LORICRIN LRRC74B LYPD1 MAMDC4 MIA MIF4GD MORF4L2 MPL MROH7 MSMP MT1X MYCT1 MYO16
NAPSA NDUFB9 NECTIN4 NFAM1 NIM1K NMU NPFFR1 NUTM2F OGFOD2 OR2A5 OR4D9 OSMR OTOP3 OXER1 OXGR1 OXNAD1 PABPC1L2B PADI1 PCDHGC4 PDCD1 PEAK3 PGM5 PHLDA2 PI4K2B PKDREJ
PLGLB2 PLN PLPP4 PLPPR2 PNPLA7 POU5F1 PPP1R14B PRR35 PRSS33 PTH2 PTPN22 PYGO1 RASL10A RAX RBL2 RBM11 RBM22 RBMX REP15 RFPL1 RFX6 RHAG RHBG RHOG RNF17
ROBO4 RPL3 RPL35A RPS5 RTL4 RTN4RL1 S100A1 S100A7 SAXO5 SCNN1G SERF2 SIGLEC15 SIRPB2 SIX1 SIX2 SLC14A1 SLC22A10 SLC5A1 SMIM28 SMIM39 SNAP29 SNF8 SOST SPAG17 SPATA32
SPDYE11 SPINK13 SPINK4 SPINK6 SPTBN5 STYXL2 SULT1A4 TAS2R1 TAS2R19 TAT TBC1D3B TBX1 TCAF2 TCN1 TERB1 TEX19 THTPA TIAM2 TKTL1 TMEM165 TMEM184A TMEM190 TNFRSF14 TREX2 TRHR
TRMT10C TSPAN1 TSPAN8 TUG1 UBL4B URAD USP32 USP37 VCX3B VEGFB XKRX ZCCHC2 ZNF530 ZNF850 ZYG11B

Silenced gene: VEZF1
